ACTR5 (DataSet_03_343)
Homo sapiens, KnockTF

Method: differential expression after knockdown or knockout of a transcription factor or cofactor; direction is not given

Most changed genes, in the source's order (500):
GSTA3, ESRG, BRS3, ZFP42, BSX, RNASE2, MORC1, DACH1, HCK, LINC02914, BTBD18, LOC100131496, SRGN, OIT3, NGB, LRRC18, PAGE2B, LAPTM5, OR4A16, OR5AK2, FLJ25758, DNAI3, ERG, CLDN22, FCRL2,
PRNT, MAGEC2, LXN, NKX2-1, MTRNR2L4, PHYHIP, OR6Y1, OR4E2, LINC02880, TAS2R41, APOBEC3H, FMOD, CPN2, HNF4G, SPINT3, HSPB7, MTCP1, AREG, MAPRE3, LILRB5, AADACL4, PLSCR4, RAMP3, PLAC8, GABRB2,
PTPRB, PLAC1, SEMG1, KCTD13, DNASE1L3, GABRR1, MYO1G, ZPBP, ACTR5, CSN1S1, GLB1L3, MLANA, DRD1, CA3, ZNF185, OR3A1, MICAL2, TMEM225, TTC29, ZC3H10, MMP8, FAM120A2P, HCG9, NTSR1, CPLX1,
GPR68, FCRL4, TRIM22, OR5M11, ACRV1, SMTNL2, SAA1, ADAM32, CLVS2, BTG4, KCNH2, HFM1, KRT25, TMEM72, HEPACAM2, UPK1A, NDST4, MIR19A, DUSP7, CD2AP, GALNT8, GARIN4, PPARG, PDE5A, OR10H5,
ATP13A5, SERPINE1, IL33, AKAP4, MTX3, PCDH11Y, CHRNB2, ZNF772, CCDC140, PRSS12, TREML1, OTOR, FGR, RXFP4, S1PR5, AICDA, IL1RAPL1, LOC93432, GOLGA7B, ZNF890P, LRRK1, TXNDC2, HDAC9, PRICKLE2, ZNF674,
NTRK2, RGS8, HLF, MYO7A, DEFT1P, ZSCAN10, ACTG2, CHRNB4, SPDYE3, PRTN3, NUP62CL, DRD2, FAM194C, GAGE1, GRM2, ZNF549, FGF10, PDE1A, TSNAXIP1, MADCAM1, ZBTB7C, SERPINB5, CHGA, NT5C1B, SNORD115-23,
FAAH, MYH7B, ATP6V1B1, ITGB2, OR4K13, CXADR, CDC20B, SLC2A7, RGPD1, CD200, GRK4, ENTPD7, PIP5K1B, SNORD59B, B3GALT2, SPESP1, PRSS27, CDC42BPG, OR6C65, CTSG, TTPA, ADPRHL1, MYF6, PEX6, NMUR2,
NPY5R, FAM124A, TRIML2, GLIPR1L2, TG, SYN3, EPHX4, RBM47, G0S2, KCNF1, LGSN, INSL6, OLFML1, P2RX6P, OR13C3, NCF2, C2orf66, MMP12, IFNA22P, EXD2, SRL, ACTRT1, GALNTL5, CCDC160, FGG,
CRIP3, FOXJ1, ENTPD8, LOC256880, PCSK9, PLSCR2, CCDC87, LMTK3, CACNG3, GDPD3, CYP4Z2P, PEG3-AS1, HSD3B1, MTTP, MAPK6, ABCG8, WBP2NL, SPINK6, KHK, SCN4B, KIF19, ANKRD2, FOXD4L5, EGR4, TIE1,
CXCL13, EIF5A2, KRTAP2-2, SERPINI2, OR8G1, OR10A4, FOXF1, OR2G2, OR1K1, NOTO, SIGLEC10, ICAM4, USP9Y, TTC39B, VWA5B2, PLIN4, GLRX, SPTLC3, AKR1B15, FHIT, TYRO3P, OR2B3, PLVAP, EFHD2, RASGRP1,
ABCG2, FILIP1L, PKDREJ, STMN4, DRD3, H6PD, TMEM47, OR4F21, CLIC6, MID2, KLK14, MX1, ARSL, CALHM3, OR8U1, YPEL2, RAP1GAP, DCP2, SNORD116-13, C1QL2, DTNB, GPR174, SLC25A41, ZBTB49, EPPK1,
C10orf55, KRTAP4-4, FRG2B, LRRTM4, PRRT4, COXFA4L2, IRGM, MYADML, PLA2G2E, SDS, PTPRVP, CKMT1A, GXYLT1, EXTL1, PRMT8, STXBP2, LUZP2, PPP1R14D, ABCC8, LRRC3B, GRIA3, EFR3B, FAT4, DNASE1L2, RBPMS2,
SEC16B, IGSF22, PYDC2, DBH, KCNJ8, CPNE8, PGA3, VTCN1, OR2Z1, NGF, PKDCC, LRRC55, CSN1S2BP, RGS7BP, ZNF442, SERPINB11, PPP1R3E, SCGB2A1, NCR2, GADD45G, CDC50A, TCTN2, TCN1, A1CF, C1orf116,
HPR, SCARNA11, GNG2, ELK3, KCNS3, MYBPH, PABPC1L, NINJ2, MAPK8IP2, TKTL2, BTBD8, FGL2, LRRC70, FCGR1A, RAB27A, RGS1, HSF5, PROZ, PSORS1C3, OCA2, LPAR5, LOC440700, PRG1, TNNI2, LRG1,
SLC12A3, FTMT, ZP3, DAOA, PPFIA2, PRSS37, PARD3B, ATG12, HERC3, UQCC6, FXYD1, HHLA1, PLOD2, SLC22A10, GIMAP4, CFAP206, ZBTB41, MTMR9, BARX2, CHSY3, ECRG4, SH2D1B, CLUL1, CXCL3, ASTL,
TECTA, CHST8, B3GNT2, FOS, KPNA4, CREB3L3, SEZ6, PDZK1IP1, C4B, BANK1, TREM2, CNKSR2, SFRP5, RADIL, STON2, COL5A3, TMCO5A, STK32B, DLX5, ZCCHC12, CD163, SHISA3, EDNRB, C14orf180, FRG2C,
MFAP4, INHA, TMEM132E-DT, PLPP3, SH2D3A, SOX5, IP6K3, RHBDL3, LRRN4CL, DDX25, TMEM204, SNORD116-12, ARHGDIB, MEGF6, FSIP2, ITGB8, ADRA2A, IL6R, FAM74A3, ADAM22, GPR4, CPS1, BSPH1, EFNA2, NHSL2,
MLLT3, SNORD125, MLXIPL, ATOH8, IRS4, PDK4, KREMEN2, HSPG2, MMP24, GPX6, ABTB3, GLI1, ESYT3, DMRTC1, OR2T4, HHIPL2, HTR1D, ELANE, GABRD, GNB4, DSG1, FOXS1, DORIP1, CYP1A1, TMEM145,
ELMOD2, ZBTB8B, CORO2B, THBS2, NFAM1, HRK, PLAUR, SAMD12, LINC02872, ANKRD1, NTNG2, DCLK1, S100A12, PPCDC, ESPNL, DNAH9, CACNG1, DMBX1, CAPS2, FMNL1, BLID, RSAD2, TEX11, HES7, SAMD15,
SLC16A6, GJD2, ELAVL3, CACNG4, MAS1L, OR10G9, PLCH1, RIMKLA, KLRK1, TRIM43, OR51A2, LMAN1, NARS1, DPY19L2P3, SREBF2, AGPAT5, SPNS3, FPGT-TNNI3K, PPBP, UBE2V2, CAMK2N2, CEP15, HES1, CTRC, CACNG6
